# TM6SF1

Organism: Homo sapiens
Source: Harmonizome dataset LINCS L1000 CMAP CRISPR Knockout Consensus Signatures
Set type: gene perturbation
Association: gene-gene associations by differential expression of gene A following perturbation of gene B
Measurement: gene expression by L1000 assay

transmembrane 6 superfamily member 1.  (NCBI Entrez Gene Database, 53346)

Increased expression (250):
EIF1AY, KDM5D, GNAS, RPS4Y1, S100P, MAP7, ID1, USP7, BEX3, SCG5, NEBL, FABP7, CDC20, TNNT1, PEG3, PDLIM3, CCNB1, CHI3L1, MB, EEF1A2, SELENOP, LUM, PADI2, TM9SF3, DNAJA3,
MRPS16, TSPAN8, CKAP4, CPE, DDX3Y, ADAMDEC1, SOX11, PIP5K1B, ANOS1, TRIM36, HBD, ANO10, CLC, LTF, MEN1, ACTA1, IFRD2, PCSK1, TNNC1, HPGD, DHRS2, MOXD1, CEP15, KLHL41, FCER1A,
HMGCS2, PTPRN2, SLC26A3, EGR2, SH3BGR, GRIA2, HACD1, TPD52, NELL2, LGALS13, WNT5A, NKX2-2, REEP1, GPM6B, FTH1, EVI2A, CLIC5, DNAJC12, TIMP3, CX3CR1, SH3GL2, HSD17B2, DLK1, MBOAT2, SYNC,
CA2, UBE2D3, PLP1, SI, CEMIP, RTN2, HEXB, CTSK, CA3, CADPS2, PBX1, PLA2G4A, DCN, TMEM158, HOPX, TARP, CXCL12, ABCA8, SLC38A1, TCEAL2, JCHAIN, GLOD4, DPYSL3, RNASE6, ATRAID,
SLC39A8, JMJD6, FOXF2, SNCA, ARL6IP1, MYOT, DCHS1, NDFIP1, MSR1, MYBPC1, RGS1, TNFRSF17, FCGBP, BEX4, UGT2B17, CYBRD1, FPR1, SERPINB8, PCSK1N, PDLIM5, PMP2, PTPRZ1, MMP1, MFAP3L, SLC14A1,
PTTG1, ANXA6, ENPP1, GREM1, BRINP3, CHGB, COLEC12, CTNND1, GPR65, BLVRB, CLEC7A, QPCT, MAGI2, KRT20, SLC2A5, CSRP3, FXYD3, SPARC, GAP43, KRT8, ECM1, HNRNPH3, EPYC, DDIT4, ID4,
TYRP1, SPOCK2, NVL, ID3, CPVL, FAM169A, PDGFRA, SEZ6L2, ZNF274, AMPD1, PER3, TM6SF1, CASP10, MS4A12, HIGD1A, USP9Y, AURKB, GFAP, C5AR1, LPAR1, MYL1, SPCS3, SIDT1, FRZB, SMPX,
CHI3L2, AVPI1, BNIP3, ANXA10, CD59, S100A8, DIPK1A, PNMA8A, ANK2, MYL6B, HINT1, CTSE, NAP1L2, PCDH8, ATP5F1C, KCNE4, SDC1, CCPG1, IL13RA2, MYH10, IFIT1, MYH2, HSPA8, PLN, KCNS3,
NFASC, SAMSN1, ABAT, RNASEH2A, CD52, TUBB2B, BIRC5, UAP1, DNAJC6, KLF5, THEMIS2, MFSD6, SUB1, ST8SIA1, ACYP2, GPM6A, PPBP, SLN, RAB13, PTP4A2, LAPTM4A, CTSS, MEP1A, LRRC15, MAP3K5,
MOG, ZBED8, ATP1A2, FAM162A, ZNF204P, PDE4D, PITX3, SLC17A6, CDKN3, CCNA2, KYNU, VPS45, MYBL1, B3GALT2, NRCAM, HAS2, SLC38A2, PRKD3, SCRG1, ADO, GINS1, SRR, SLC26A2, GJA1, PTPRC

Decreased expression (250):
SMC1A IGFBP2 TNFSF10 XIC HOXC6 LCN2 DEFB1 FXYD2 CASP2 PTK2 KLK11 HP TCN1 REG1A EPHB2 BIK KRT17 MAFB HSPA1A GAPDH SERPINB3 FGB TGM2 ARHGAP29 PLAAT3
CXCL1 KDM6A PROM1 TACSTD2 FOSB CTBP2 CA12 TFF3 ACSL1 SFRP1 SERPINB4 ASRGL1 S100A2 MSN MGP RHOB DNMT3A LRRC32 POLG2 TRIM29 RARRES1 ZBTB18 NOTCH2 NOTCH3 OFD1
LAMA3 COL18A1 PLCB1 WFDC2 BTG1 CNN3 CYP1A1 CXCL8 HOXC10 H2BC5 GLA THSD7A ARHGDIB SPRR2B CD81 FADS3 ZBTB16 GDF15 SERPINB9 NOTCH2NLA FGA KLHL24 CX3CL1 STRA6 SLC12A2
CFB DEPP1 EPS8 CD40 SCARA3 TTR AMDHD2 ZRSR2 IGF2BP3 ANO1 CST6 GNA11 NFATC3 PDE2A PUDP SASH1 TNC CD93 PLA1A PLTP ZNF185 IGLL1 CES1 CARMIL1 SETBP1
GSTA1 BAHCC1 TBL1X MMP14 SERPINA3 KIAA0930 TPP2 COXFA4L2 IKBKE STC1 PNN KLK10 PDZK1IP1 BHMT2 CRABP2 RABGGTB PLXNB1 CXCL6 E2F2 SAA4 C4BPA MYO1B HAL EZR ATP13A1
HIP1R ATF7IP PALMD IGHMBP2 SERPINB2 KLK7 IDH2 NFAT5 LTBP2 HIP1 IGF2R RHCG CD248 FGFBP1 MCAM UGCG PRSS21 EFEMP1 EYA1 FGG MAOB MTUS1 TPPP3 BICD2 ADAMTS1
TKTL1 PPP1R16B YEATS2 MGLL NID2 VWF PLAGL1 MTSS1 VTCN1 AHNAK ERG SWAP70 ECE1 USP3 PPP4R3A TINAGL1 CDK5RAP3 PDLIM4 AKAP12 EIF2S3 UPK1B UPF3B EYA2 GABRE HIC2
HEATR1 TSPAN14 FASN ALDH1A3 LSM5 GSR REPIN1 EPPK1 KDM5C GSN KRT14 STX3 JUP EVA1B OTUD3 CLDN1 DEFB4A CISH AP1G2 SYBU CHD4 EPHB3 WNT4 CLU BTG2
KPNB1 POLR2D ITGA6 PDGFRL PAX5 C6 ITGA10 EGR1 KRT15 EPHX3 MET BCR ALDH4A1 RGCC TCF4 LAMA5 ARID1A TCL1B ST6GAL1 NBPF10 CBX6 LAMC2 H2BC12 KLK8 PRKAR1A
UCP2 YTHDC2 CD180 GLI3 REG1B EWSR1 ALDH1A1 GPX2 CYFIP2 LRRFIP1 HABP2 WDR91 THBD TRIOBP POU2F2 BPIFA1 ABHD4 PLIN1 CHSY1 AEBP1 FRY CCDC86 MYO10 PIR COL4A2

Link: https://ncbi.nlm.nih.gov/gene/53346
